CD300C
Homo sapiens, Harmonizome dataset LINCS L1000 CMAP CRISPR Knockout Consensus Signatures

CD300c molecule. The CMRF35 antigen, which was identified by reactivity with a monoclonal antibody, is present on monocytes, neutrophils, and some T and B lymphocytes (Jackson et al., 1992 [PubMed 1349532]).[supplied by OMIM, Mar 2008] (NCBI Entrez Gene Database, 10871)

Link: https://ncbi.nlm.nih.gov/gene/10871
Set type: gene perturbation
Association: gene-gene associations by differential expression of gene A following perturbation of gene B
Measurement: gene expression by L1000 assay

Increased expression (250):
SPRED2, AQP3, CXCL14, ADH1B, FRZB, CLIC5, CYP4B1, ID4, XIC, SPARC, IFI27, AQP1, TAGLN2, CD59, FCGBP, GNAS, A2M, ITGA6, RGCC, THBD, TIMP3, GGH, HOPX, FGFR3, ID3,
FABP5, PLAT, PCK1, CXCL12, STK10, FIS1, LAMP3, PTPRZ1, RFTN1, ADD3, TUBB2A, EDNRB, NDRG2, TGFBR2, HEY1, CCN2, LAPTM4B, BBOX1, HLA-DQA1, FABP4, RGS1, ITM2C, ID1, AREG, CNN3,
ADH1C, C3, SCGB2A1, TUBB2B, BAMBI, FABP7, KRT23, DKK3, GAL, SCGB1A1, BTG3, SPRY1, TMEM204, PDLIM2, CD93, KLF9, MPZL2, BEX4, ARG1, JCHAIN, RTN2, MX1, TFR2, SELENOP, TFPI,
EIF5, AGTR1, IFITM1, CRABP2, GPC3, STOM, DCUN1D4, FABP1, WEE1, DNASE1L3, OLFM1, CDH1, GSTO1, CRABP1, IFI44L, PADI2, LXN, PHLDA1, CRELD2, PDZD2, SOX11, SEMA5A, KIFAP3, LORICRIN, DAXX,
NEBL, GPX3, SPON1, IVNS1ABP, CDH5, BEX3, TPPP3, SIK1, NR2F1, IGF2BP3, EDN3, PLS3, NEDD9, KRT5, KCTD9, PLK1, CPA3, PLSCR3, DCHS1, RGS5, SPOCK2, CAST, PON3, ABCA8, ANOS1,
ST6GAL1, SPRY4, SPRY2, NOTCH1, SDC1, MYO1B, HSPB1, CTSS, LANCL1, TCTA, ADGRF5, RDX, PEG10, DSC1, LRRC17, LCP1, NES, CFI, F2R, ANXA1, IFIT1, TBX2, RNF167, IFI16, CD36,
CBFB, PDGFD, PRG2, NID1, CALD1, PLSCR4, GPM6B, CALML5, COX7B, GABARAPL2, SCGB2A2, IL6R, STK17A, FAM107A, MCL1, SLC17A5, IKBKE, TRIM14, PAH, FBLN5, F2RL1, CXADR, AHR, SERPINA6, SP110,
NDUFB1, LDB2, UGP2, DSG1, SPTBN1, CPB2, EMCN, CTSD, GPER1, LITAF, ZIC1, ALB, AHCYL2, APOC2, FXYD6, LAPTM5, TYRP1, EPAS1, HCRT, EXOC5, MS4A12, PLVAP, GATM, ZG16, GUCY1A1,
ISG15, MIR22HG, GYPC, CA4, SLAMF7, SRI, CYP2J2, HYAL1, ANGPT1, ZNF750, ABCG2, DCN, GNAI1, GIMAP6, ALDH5A1, ITGA4, DUOX1, NAB1, CHP2, CAVIN2, ITIH2, ISOC2, ELOVL2, MREG, TXN,
RAPGEF2, ANKS1B, TIE1, LMO2, BAX, AP1S1, KRT1, CANX, BPHL, GARRE1, ADH5, ERAP1, MUC2, IFNAR1, ACOT13, ALPL, C4BPA, MUC16, HYAL2, PTP4A1, HSD11B2, RNASE1, CD52, PELI1, PMP2

Decreased expression (249):
CHAC1, TIMM22, HS2ST1, KRT19, G0S2, PAN2, RPS4Y1, ADO, PLAAT3, PLOD2, MAGEA3, H1-0, ZBTB18, PCP4, SPOCK1, MAOA, GSTM3, HOXC6, TPD52L1, NAV3, AGR2, RAMP1, DMXL2, RNPS1, VLDLR,
CTSZ, REG1A, FADS3, STEAP1, ELANE, LOXL1, CST3, S100A9, GOLGA8A, GALNT7, S100A8, TFF1, IGFBP5, ZNF91, STK39, PMEPA1, AMIGO2, DEPTOR, CLGN, GOLM1, DDAH1, PDLIM4, SPATA20, GULP1, RABEP2,
MYRF, SLC38A1, NKX3-1, CCL18, H2BC12, LTBP2, HERPUD1, SLC24A3, OSR2, MID1IP1, TFF2, PENK, SC5D, CHN2, DHRS2, CITED2, RNF41, STC2, AKR1C3, SLC36A1, SIM2, CADPS2, LARP6, CNN1, CDR2L,
SULT1C2, NADK, ARMCX6, CD9, PLCB1, CRISP3, CXCL5, SLC7A8, WTAP, TBL1X, ARPP19, GNA11, EIF5B, HSPB7, IPO13, CFD, SLC3A1, ALOX5, TARS1, EFHD2, LYZ, MCTP1, NDRG1, ARGLU1, H2BC5,
MMP12, CTBP2, CKM, ST18, CLCN4, TFF3, CEACAM6, NPY, CXCL3, INPP5A, SPINT2, NMU, ASNS, CALB1, HMGN3, HSPA1A, TBC1D16, ACSL1, CNOT4, ABCC1, ABCC3, ALDH2, NUDT11, AGAP1, KYNU,
RTN3, SLC39A4, KMT5B, HACD2, JMJD6, BHLHE41, CRISPLD2, MNDA, LCN2, MYO6, TENM1, USP3, BPGM, MMP7, S100A12, EFR3A, CPD, TGFA, IRS1, MICAL2, PRKCB, WT1, SLC7A11, ACADVL, CACNA1D,
SIDT2, PDE10A, EDRF1, CCL8, MAPKBP1, GUCY2C, PPP3CA, NUPR1, TSC2, CYP1B1, SHMT2, TUFT1, BIK, ITPK1, WASF1, CCR1, MYBPC1, FOLH1B, GCNT1, AMDHD2, PAEP, FABP6, RCHY1, CD320, AZU1,
CHPT1, SLC7A1, KLK2, MYB, SLC35D1, CAMKK2, ZDHHC17, INSR, CTPS1, CLCN7, LGR5, MS4A6A, IGFBP1, HECTD4, TFEC, GZMB, DGAT1, ERBB3, PRUNE2, ESPL1, SUOX, MAGEA12, GLA, MED13, MACROD1,
INTS13, PROM1, CPSF1, RERE, CDK2AP2, SNX19, MTMR2, MYO5C, PPP1R12A, ADAMTS1, KCTD5, KDM5D, GATA6, DDIT3, CDK5RAP3, CUX1, STXBP2, LEF1, GARS1, CLEC11A, PIK3CB, AKAP8L, PTPRE, GPD1L, CRNN,
EXOSC4, TPK1, SCAF11, SRRM2, TNFAIP8, MARS1, PALM, PPM1H, DDR2, TMEM106C, FOXO4, MAGEB2, PPP1R1A, MYL2, PRSS3, OSBPL10, FCER1G, SRSF11, ARMC8, BTG1, INPP4B, HIP1R, ELF3, MYBL1
